Set: PEX14
Organism: Homo sapiens
Source: Harmonizome dataset CM4AI KOLF21J CRISPRi Gene Perturbation Atlas
Set type: gene perturbation
Association: gene-gene perturbation associations by differential expression of gene A following perturbation of gene B
Measurement: gene expression by RNA-seq
peroxisomal biogenesis factor 14. This gene encodes an essential component of the peroxisomal import machinery. The protein is integrated into peroxisome membranes with its C-terminus exposed to the cytosol, and interacts with the cytosolic receptor for proteins containing a PTS1 peroxisomal targeting signal. The protein also functions as a transcriptional corepressor and interacts with a histone deacetylase. A mutation in this gene results in one form of Zellweger syndrome. [provided by RefSeq, Jul 2008] (NCBI Entrez Gene Database, 5195)

Increased expression (249):
PDE6A, PON1, NOD2, MICALL2, PTAFR, LRRC55, DSG3, APOA2, CSMD3, MANSC4, RAB3A, MUSK, ZEB2, NXPH3, TMEM176A, PDE6C, NR1H4, EQTN, FGD2, ADAMTS9, AKR7L, GIP, SLC26A3, CTRL, IGFL2,
BTN1A1, LBP, MFAP5, VCX, MYL3, TPPP, RNF39, ABCA4, SLC22A4, NWD2, TP53INP2, OR6J1, SGCA, PCDHGA11, HBM, HEPHL1, GNRHR, TRIM77, UBE2U, AVPR2, DEFB124, KCNIP3, KCNE1, KCNE2, AOX1,
CD68, MCOLN3, PLK5, GRM6, TMPRSS11D, CIMAP2, SPATS1, ROPN1L, SPI1, DNAAF1, PDF, CEACAM8, SLC2A5, SLC2A7, TMPRSS7, PAPOLB, PROC, NECTIN4, MISP3, GGTA1, DPEP2NB, ADAMTSL4-AS2, TMA7B, MUCL3, DEFB131B,
CALHM5, PIERCE2, PLAAT4, LOC122539214, EPOP, H4C1, ASB9, FOXC2, TACR2, S100G, MYOT, C1QL2, ESR1, RUNX3, HSPB6, SP140, FAM78A, TINF2, GDA, BARX1, HID1, DDTL, XKRX, ZNF443, TSPAN8,
SCAMP1, OR51M1, BCO2, GATA4, TBC1D9, CSAG3, SDR16C5, FGFBP1, GPR75, PITX3, DCAF12L2, HPD, ABTB1, SPINK9, SLC6A12, CPA5, TRIM54, TBXA2R, C2CD4D, PCDHGA7, LMOD3, ZNF843, SLC32A1, KLF4, NACA2,
CTF1, KCNK2, AKR1B10, ERICH6, TESPA1, EFCAB9, HSD17B13, MAMDC4, TSPAN16, HHATL, KLK4, BEAN1, SPEF1, ADAP2, FAIM2, GPR150, SERPINB5, BHMT, KCNA7, MEIS2, ARHGAP40, WNT2, CEND1, BTG4, IGIP,
SLC25A34, MESP1, IL9R, CFAP61, AGAP2, CDH17, VWF, ATP10B, OR4D1, CLEC4A, SH2D1B, CDH22, UPK2, MST1R, LANCL3, LPA, LOXL4, APOL6, MMP3, SFN, NUTM2A, MAGEC3, FES, KCNK10, TMEM86B,
TAS2R46, ANGPTL6, SLC34A2, LRRC38, FOXP3, ANKRD7, PRAP1, PADI3, ABCA13, ABCA10, TMEM150B, OR6B1, SMYD1, SLIT1, FGF18, OR13A1, OR4D10, FZD8, NRGN, ICAM2, BTNL2, C5AR1, LPAR5, ASCC3, PLPP7,
TBL2, HNRNPAB, KLB, PRRG4, ZNF641, BEND5, PTBP2, CWC15, ZFAND3, TFEB, SLIT2, EDC4, PAOX, AADACL3, ZNF112, FEZF1, FLACC1, NOTCH4, TNFAIP3, CASP6, ELOVL4, POLR3K, COL5A2, CZIB, ENTREP2,
ORC5, RBM3, ZNF2, CILP2, MANSC1, TLL1, CALHM6, DYRK3, RBM12, PAPOLA, SIRT6, GOSR2, LYN, WHR1, ZHX2, ADD3, HNRNPA1, RUSC1, POLA1, BCKDHA, TMSB10, OSGEP, PALB2, ZNF337

Decreased expression (103):
TMEM171 ARHGEF25 OR2A7 LRRC39 TMEM229A SLITRK4 ARPC4 ACSM1 RUFY4 AGT HEMK1 NR1I2 CFAP57 MAP2K5-DT FLT3 SLC4A9 PITPNM3 INHBE CACNB2 RGPD8 TIMM22 OXCT2 LGR6 SLC37A2 MDH1B
KISS1R GRK7 KRT222 GDF5 CFAP96 SAMD15 MAT1A IGSF6 SLCO1B1 TEKTIP1 MSMP PLAC8L1 PATL2 CNTD1 KCNS1 ENTPD2 GDF15 PLET1 P2RX3 SIAH3 VPS4B SUMO4 CAMK2N2 ATP13A1 PCDHGA10
TRUB1 ZNF367 PEX14 FAM86B1 TSHR SH3D19 CTDSPL PGGHG LIN7B LIPI NKAIN2 CYP27A1 ACTR1B JARID2 ADGRF3 PKP3 SHLD1 GSR GCNT4 VPS41 NAF1 TAPT1 TMX2 COG2 SIRT4
OR2F1 MOGAT1 ZNF584 TAB2 BLOC1S6 SMTN SIRT1 ARCN1 CSPP1 GAL3ST3 RUFY1 MKNK1 FBN2 PRSS16 LRRC9 SLC6A8 NABP1 LOC122455342 UBE2W PALM SPIN3 UNC13B RNASEH2B SOBP MYCBP2
MYL6 TGFBRAP1 BCLAF1
